# Pge2 Mediated Cervical Stromal GSE99392 1

Organism: Homo sapiens
Source: Enrichr library RNAseq Automatic GEO Signatures Human
Set type: genes differentially expressed between conditions of a GEO RNA-seq study

Up-regulated or higher (250):
A2M, AC005943.2, AC090094.1, ACSS1, ADM, ADO, AKAP6, AKNAD1, ALX1, AMACR, AMD1, AP3M2, APOBEC3B, ATF4, ATP6V1C2, BBS4, BCL10, BMAL2, BMF, BMP4, BRCA1, BUB1B, C21orf91, C3orf62, C4orf46,
C8orf58, C9orf85, CABYR, CALHM5, CCDC8, CCN1, CCNB1, CDC45, CDC6, CDK1, CENPK, CH17-472G23.4, CHAF1B, CITED2, CKAP2L, CLSPN, CMKLR2, COA7, CTD-2514C3.1, CYB561D1, DAB2, DCLRE1B, DDIT3, DDIT4L, DEPDC1,
DLGAP5, DORIP1, DUSP18, DUSP6, DYRK2, E2F1, EDN1, EID2B, EMB, EPHA3, ERCC6L, ETS1, EXO1, FAM111B, FAM219B, FAM3C2P, FBXO22, FGF5, FHL3, FILIP1L, FN1, FOXM1, FSD1L, GBP1, GBP3,
GINS3, GPAM, GPX8, GRK4, H2AJ, HCAR1, HECW1, HERC6, HIRIP3, HJURP, HMG20A, HMGN3, HMMR, HMOX2, HNMT, HNRNPA1L2, HOXB7, HTR2B, IFI44, IFIH1, IFIT1, IFIT2, IFIT3, ILK, KCNA3,
KCNJ2, KCNRG, KIF11, KIF20A, KIF20B, KIF2C, KLF5, KLHDC8B, KLHL38, KLRG1, KMT2E, KRABD2, KRT8P12, KRTAP1-5, LACTB, LRIG3, MACIR, MAP2K5, MAP7D3, MCM3, MCM7, MEX3B, MIS18BP1, MKI67, MMP3,
MNS1, MR1, MRPL1, MRPL49, MSC, MSL3B, MVK, MYBL2, NATD1, NME1, NRIP1, NUDT13, NUDT4, NUPR1, NUSAP1, OAS1, OAS2, OTUD7B, PABPC4L, PCDH18, PDLIM7, PIK3IP1, PKM, PKMYT1, PLEKHO1,
PMS2P3, PNMA8A, POLA2, POLR2M, POLR3C, PPP1R15A, PPP1R3B, PRELID3A, PRICKLE1, PRR11, PTCD2, PTENP1, PTGER4, PTX3, RAB7B, RAB9B, RASSF9, RBM43, RBMS2, RCAN3, RESF1, RGS3, RGS4, RGS5, RIGI,
RND3, RP1-152L7.5, RP11-15K19.2, RP11-32B5.1, RP11-641D5.1, RP11-686D22.3, RP11-686D22.7, RP11-73M18.2, RP3-449O17.1, RPS10-NUDT3, RUNX1T1, SALL2, SAMD9, SASS6, SERTAD4, SKA3, SLC2A11, SLC38A2, SLC60A2, SLFN12, SLITRK3, SMG1P1, SMG9, SPAG5, SPMIP4,
SPRY1, SRPX2, STK17B, SULF1, SYTL4, TADA1, TCF19, TCF21, TENT5B, TLR4, TLR6, TRAF2, TRIM21, TRIM6, TTC23, TTK, UTP25, WEE1, XPC, YOD1, ZBTB14, ZC3H8, ZFP90, ZIK1, ZNF16,
ZNF18, ZNF232, ZNF311, ZNF33B, ZNF347, ZNF367, ZNF391, ZNF426, ZNF501, ZNF525, ZNF587, ZNF658B, ZNF70, ZNF724, ZNF737, ZNF766, ZNF793, ZNF799, ZNF829, ZNF850, ZNF93, ZSCAN16, ZSCAN30, ZSCAN31, ZWINT

Down-regulated or lower (250):
CD55, SMOX, CENPN, ADAMTS15, RNF145, PKDCC, SOCS5, ATP1B1, KCNE4, NECAP1, GLCCI1, CHMP1B, UAP1, AKAP13, ST3GAL1, MEPCE, NAMPTP1, CHD1, DIO3, SNAI2, FOXF2, NDRG1, IL11, ZBTB38, SMIM3,
WDR44, ELL2, FMNL1, PLPP3, FOXC1, ATOH8, DUSP1, DLL1, RC3H2, BZW1, SAMD5, TNFAIP8, ADRA2C, UBE2B, CCNT1, SUSD6, KCTD15, ZNF141, TENT5A, DDX21, SLC7A8, KDM7A, SERTM1, MFSD2A, RASSF3,
BDKRB2, OSR2, BDKRB1, LRP12, FOXQ1, SNAPC1, TFAP2C, HEXIM1, CBX8, SELENOK, NFIL3, JAG1, JADE2, CSRP1, ZDBF2, SAMD11, XBP1, AMIGO2, CEBPD, CEBPA, METRNL, BTG1, EREG, CRY2, AMMECR1L,
ETF1, TAF13, EIF4A3, RNF182, HOXA9, HSPA2, RASD2, SAMD4A, RASL11B, PRND, ATXN7, BCL2L11, MT2A, ARHGAP29, GPR161, POLR3E, NFKBIA, SPTY2D1, AXIN2, SLC25A19, ENC1, PWWP3B, GATA2, SIRT1, OTULINL,
HSPA5, SPSB1, SRXN1, IRS1, RHOQ, PRPS2, LIFR, CMIP, PHF10, AVPI1, PABPC1L2A, EIF2AK3, KLHL15, FGF18, ADAMTS1, HOXA5, SLC16A3, CRISPLD2, GPRC5C, MAPK6, CITED4, LDLR, BAG2, MFSD12, DUSP4,
RDH10, FOSL2, UST, NAMPT, KCNJ8, BCOR, LITAF, RBMS1, WNT5A, SECISBP2L, RP4-756H11.5, RIMS2, TGIF1, SLC16A6, SLC35D1, PMP22, KLF9, NPC1, ST3GAL5, NUAK1, TMEM100, RAPH1, FGF7, CD248, TBX2,
PDE4D, CHST2, SCG2, PPP1CB, LIN7C, RELL1, CXCR4, VGF, MCAM, CMC2, CAMKK1, B4GALT1, PPP2R1B, ELFN1, RAB21, GABARAPL1, CD24, RNF122, ID4, HEG1, ID2, SLC10A3, G0S2, SAMD8, PRDM1,
NCEH1, PDE4B, SOCS3, CLK1, LMO4, KLF3, KDR, SOCS4, ERN1, SPHK1, RNF152, BCL3, TSKU, SEMA4C, RHOU, THEMIS2, PABIR2, HAND2, DCP1A, CCN5, SPIDR, MEDAG, TGFB3, TNFAIP3, MT1E,
USPL1, CREM, TWIST2, MYCL, MAPK1IP1L, CD83, EAF1, FSTL3, POFUT2, MSX2, CDKN1C, RHOB, DIP2C, ID3, ZNF503, BTBD3, ASB1, GPCPD1, FOXO1, WT1, SASH1, MSX1, RADX, TIMP3, GADD45G,
INSR, NOL4L, ISG20, RALGAPA1, AMZ1, FGFR2, GMNN, FLRT2, MT1X, S1PR3, ING1, C9orf72, NSMCE3, LONRF2, EDNRB, RBKS, PNPLA8, TM4SF1, MBD4, DNAJB9, CLN8, PTPN1, BIN1, MGAT5, HS6ST1

Study: GSE99392
